# CPC006 HT29 24H-BRD-K08316444-0.63

Organism: Homo sapiens
Source: Enrichr library LINCS L1000 Chem Pert
Set type: genes differentially expressed after treatment with a drug or compound
Resource: https://clue.io/

Up-regulated or higher (88):
- ADAM17 (ADAM metallopeptidase domain 17)
- ADIPOR2 (adiponectin receptor 2)
- ANKRA2 (ankyrin repeat family A member 2)
- APOA1 (apolipoprotein A1)
- AQP5 (aquaporin 5)
- ARF6 (ARF GTPase 6)
- ARG1 (arginase 1)
- ARG2 (arginase 2)
- ARHGAP15 (Rho GTPase activating protein 15)
- ARID1A (AT-rich interaction domain 1A)
- ARIH1 (ariadne RBR E3 ubiquitin protein ligase 1)
- ARL6IP4 (ARF like GTPase 6 interacting protein 4)
- ASB9 (ankyrin repeat and SOCS box containing 9)
- ASMTL-AS1 (ASMTL antisense RNA 1)
- ASRGL1 (asparaginase and isoaspartyl peptidase 1)
- ATF7IP (activating transcription factor 7 interacting protein)
- BIRC3 (baculoviral IAP repeat containing 3)
- BLOC1S1 (biogenesis of lysosomal organelles complex 1 subunit 1)
- C1orf35 (chromosome 1 open reading frame 35)
- CARS2 (cysteinyl-tRNA synthetase 2, mitochondrial)
- CASP1 (caspase 1)
- CCDC170 (coiled-coil domain containing 170)
- CDC40 (cell division cycle 40)
- CDC42BPA (CDC42 binding protein kinase alpha)
- CDX4 (caudal type homeobox 4)
- CENPS (centromere protein S)
- CHRNG (cholinergic receptor nicotinic gamma subunit)
- CLDN7 (claudin 7)
- COL8A2 (collagen type VIII alpha 2 chain)
- COPZ1 (coat protein complex I subunit zeta 1)
- CPNE6 (copine 6)
- CPSF7 (cleavage and polyadenylation specific factor 7)
- CREBL2 (cAMP responsive element binding protein like 2)
- CUEDC1 (CUE domain containing 1)
- CYP51A1 (cytochrome P450 family 51 subfamily A member 1)
- DCAF7 (DDB1 and CUL4 associated factor 7)
- DKFZP434C153
- DLGAP4 (DLG associated protein 4)
- EEA1 (early endosome antigen 1)
- ELAC2 (elaC ribonuclease Z 2)
- EPOR (erythropoietin receptor)
- EXT2 (exostosin glycosyltransferase 2)
- FAM149B1 (family with sequence similarity 149 member B1)
- FAT2 (FAT atypical cadherin 2)
- FGA (fibrinogen alpha chain)
- FH (fumarate hydratase)
- FHL1 (four and a half LIM domains 1)
- FZD1 (frizzled class receptor 1)
- GAL (galanin and GMAP prepropeptide)
- GFAP (glial fibrillary acidic protein)
- GFI1 (growth factor independent 1 transcriptional repressor)
- GLE1 (GLE1 RNA export mediator)
- GUCY1A1 (guanylate cyclase 1 soluble subunit alpha 1)
- HFE (homeostatic iron regulator)
- HMGB3P1 (high mobility group box 3 pseudogene 1)
- HROB (homologous recombination factor with OB-fold)
- HTR3A (5-hydroxytryptamine receptor 3A)
- INPP5D (inositol polyphosphate-5-phosphatase D)
- KCNF1 (potassium voltage-gated channel modifier subfamily F member 1)
- KCTD12 (potassium channel tetramerization domain containing 12)
- KDM4C (lysine demethylase 4C)
- KIRREL1 (kirre like nephrin family adhesion molecule 1)
- LINC00574 (long independently transcribed non-coding RNA 574)
- MEIS3P1 (Meis homeobox 3 pseudogene 1)
- NBR1 (NBR1 autophagy cargo receptor)
- NPC1 (NPC intracellular cholesterol transporter 1)
- NRG1 (neuregulin 1)
- NTRK2 (neurotrophic receptor tyrosine kinase 2)
- NUDT21 (nudix hydrolase 21)
- OTOF (otoferlin)
- OXCT1 (3-oxoacid CoA-transferase 1)
- PCM1 (pericentriolar material 1)
- PDHX (pyruvate dehydrogenase complex component X)
- PIGF (phosphatidylinositol glycan anchor biosynthesis class F)
- PMM2 (phosphomannomutase 2)
- PPARD (peroxisome proliferator activated receptor delta)
- PRUNE1 (prune exopolyphosphatase 1)
- RAD51C (RAD51 paralog C)
- RASA1 (RAS p21 protein activator 1)
- RASGRP2 (RAS guanyl releasing protein 2)
- RPN1 (ribophorin I)
- SGF29 (SAGA complex associated factor 29)
- SNCA (synuclein alpha)
- TFDP1 (transcription factor Dp-1)
- TGFBR2 (transforming growth factor beta receptor 2)
- TMT1A (thiol methyltransferase 1A)
- VEGFB (vascular endothelial growth factor B)
- VIPAS39 (VPS33B interacting protein, apical-basolateral polarity regulator, spe-39 homolog)

Down-regulated or lower (148):
- ACTB (actin beta)
- DCAKD (dephospho-CoA kinase domain containing)
- GRIN1 (glutamate ionotropic receptor NMDA type subunit 1)
- AURKA (aurora kinase A)
- KAT6A (lysine acetyltransferase 6A)
- LHCGR (luteinizing hormone/choriogonadotropin receptor)
- NMT1 (N-myristoyltransferase 1)
- CHRNA4 (cholinergic receptor nicotinic alpha 4 subunit)
- CTRL (chymotrypsin like)
- BRCA2 (BRCA2 DNA repair associated)
- COA1 (cytochrome c oxidase assembly factor 1)
- NR2F6 (nuclear receptor subfamily 2 group F member 6)
- CLEC1B (C-type lectin domain family 1 member B)
- APBB2 (amyloid beta precursor protein binding family B member 2)
- FXYD3 (FXYD domain containing ion transport regulator 3)
- FKBP14 (FKBP prolyl isomerase 14)
- FMO2 (flavin containing dimethylaniline monoxygenase 2)
- CASKIN2 (CASK interacting protein 2)
- PPFIA1 (PPFI scaffold protein A1)
- ATP2B2 (ATPase plasma membrane Ca2+ transporting 2)
- TSPAN3 (tetraspanin 3)
- KCNMA1 (potassium calcium-activated channel subfamily M alpha 1)
- YRDC (yrdC N6-threonylcarbamoyltransferase domain containing)
- APMAP (adipocyte plasma membrane associated protein)
- CNOT3 (CCR4-NOT transcription complex subunit 3)
- TOPBP1 (DNA topoisomerase II binding protein 1)
- CD27 (CD27 molecule)
- QTMAN (queuosine-tRNA mannosyltransferase)
- ADGRE3 (adhesion G protein-coupled receptor E3)
- RTN3 (reticulon 3)
- ZNF586 (zinc finger protein 586)
- IDH3G (isocitrate dehydrogenase (NAD(+)) 3 non-catalytic subunit gamma)
- CA4 (carbonic anhydrase 4)
- IQGAP1 (IQ motif containing GTPase activating protein 1)
- FBXW4P1 (F-box and WD repeat domain containing 4 pseudogene 1)
- REEP5 (receptor accessory protein 5)
- ODAD2 (outer dynein arm docking complex subunit 2)
- IL17RC (interleukin 17 receptor C)
- TM9SF1 (transmembrane 9 superfamily member 1)
- AGPAT5 (1-acylglycerol-3-phosphate O-acyltransferase 5)
- RHOV (ras homolog family member V)
- ZNF10 (zinc finger protein 10)
- EN1 (engrailed homeobox 1)
- IQSEC3 (IQ motif and Sec7 domain ArfGEF 3)
- CHEK1 (checkpoint kinase 1)
- HYAL4 (hyaluronidase 4)
- CCDC15 (coiled-coil domain containing 15)
- TXNL4B (thioredoxin like 4B)
- ATP5PF (ATP synthase peripheral stalk subunit F6)
- NPAS2 (neuronal PAS domain protein 2)
- CNOT4 (CCR4-NOT transcription complex subunit 4)
- CCL18 (C-C motif chemokine ligand 18)
- NPR2 (natriuretic peptide receptor 2)
- WASF3 (WASP family member 3)
- ENPP1 (ectonucleotide pyrophosphatase/phosphodiesterase 1)
- CD58 (CD58 molecule)
- ZNF862 (zinc finger protein 862)
- CDKN1A (cyclin dependent kinase inhibitor 1A)
- EHMT1 (euchromatic histone lysine methyltransferase 1)
- FOLH1 (folate hydrolase 1)
- ARHGAP35 (Rho GTPase activating protein 35)
- ELAVL4 (ELAV like RNA binding protein 4)
- EGFR (epidermal growth factor receptor)
- CDC16 (cell division cycle 16)
- NREP (neuronal regeneration related protein)
- COLGALT2 (collagen beta(1-O)galactosyltransferase 2)
- AQP1 (aquaporin 1 (Colton blood group))
- NENF (neudesin neurotrophic factor)
- ELAC1 (elaC ribonuclease Z 1)
- MYL9 (myosin light chain 9)
- CHM (CHM Rab escort protein)
- MLF1 (myeloid leukemia factor 1)
- TMEM230 (transmembrane protein 230)
- ALDH18A1 (aldehyde dehydrogenase 18 family member A1)
- ARL1 (ARF like GTPase 1)
- LAGE3 (L antigen family member 3)
- ALDOA (aldolase, fructose-bisphosphate A)
- SPAG7 (sperm associated antigen 7)
- ITCH (itchy E3 ubiquitin protein ligase)
- ACOX3 (acyl-CoA oxidase 3, pristanoyl)
- ZNF329 (zinc finger protein 329)
- AK2 (adenylate kinase 2)
- NRIP3 (nuclear receptor interacting protein 3)
- PATZ1 (POZ/BTB and AT hook containing zinc finger 1)
- CNOT8 (CCR4-NOT transcription complex subunit 8)
- DOP1A (DOP1 leucine zipper like protein A)
- CLTC (clathrin heavy chain)
- ADAM2 (ADAM metallopeptidase domain 2)
- HDAC6 (histone deacetylase 6)
- ANO10 (anoctamin 10)
- EPS8 (EGFR pathway substrate 8, signaling adaptor)
- CA14 (carbonic anhydrase 14)
- CCL5 (C-C motif chemokine ligand 5)
- NOS3 (nitric oxide synthase 3)
- TP53BP1 (tumor protein p53 binding protein 1)
- DUSP3 (dual specificity phosphatase 3)
- CLPP (caseinolytic mitochondrial matrix peptidase proteolytic subunit)
- GNAS (GNAS complex locus)
- SYPL1 (synaptophysin like 1)
- CNOT2 (CCR4-NOT transcription complex subunit 2)
- GLP2R (glucagon like peptide 2 receptor)
- DOK4 (docking protein 4)
- TM9SF3 (transmembrane 9 superfamily member 3)
- TAF1D (TATA-box binding protein associated factor, RNA polymerase I subunit D)
- ALDH9A1 (aldehyde dehydrogenase 9 family member A1)
- RBM6 (RNA binding motif protein 6)
- ABCF2 (ATP binding cassette subfamily F member 2)
- CES2 (carboxylesterase 2)
- BCAR3 (BCAR3 adaptor protein, NSP family member)
- ERBIN (erbb2 interacting protein)
- CALCRL (calcitonin receptor like receptor)
- FLAD1 (flavin adenine dinucleotide synthetase 1)
- AMD1 (adenosylmethionine decarboxylase 1)
- KHDRBS2 (KH RNA binding domain containing, signal transduction associated 2)
- GMCL1 (germ cell-less 1, spermatogenesis associated)
- DDR2 (discoidin domain receptor tyrosine kinase 2)
- MTCL1 (microtubule crosslinking factor 1)
- BBLN (bublin coiled coil protein)
- MELK (maternal embryonic leucine zipper kinase)
- ATF4 (activating transcription factor 4)
- HSPH1 (heat shock protein family H (Hsp110) member 1)
- PHC1 (polyhomeotic homolog 1)
- CLEC4A (C-type lectin domain family 4 member A)
- ITIH4 (inter-alpha-trypsin inhibitor heavy chain 4)
- ANKRD12 (ankyrin repeat domain 12)
- ARID5B (AT-rich interaction domain 5B)
- ITGB3 (integrin subunit beta 3)
- CES3 (carboxylesterase 3)
- CDC14A (cell division cycle 14A)
- ATP8B4 (ATPase phospholipid transporting 8B4 (putative))
- C14orf93 (chromosome 14 open reading frame 93)
- IL1R2 (interleukin 1 receptor type 2)
- CLDN11 (claudin 11)
- TAF6 (TATA-box binding protein associated factor 6)
- DDX4 (DEAD-box helicase 4)
- KRT31 (keratin 31)
- BPHL (biphenyl hydrolase like)
- ATN1 (atrophin 1)
- ATP6V0A1 (ATPase H+ transporting V0 subunit a1)
- STK17A (serine/threonine kinase 17a)
- BCL6 (BCL6 transcription repressor)
- VARS1 (valyl-tRNA synthetase 1)
- ERGIC3 (ERGIC and golgi 3)
- KHDRBS1 (KH RNA binding domain containing, signal transduction associated 1)
- LSR (lipolysis stimulated lipoprotein receptor)
- CDKL3 (cyclin dependent kinase like 3)
- CDC14B (cell division cycle 14B)
- GPLD1 (glycosylphosphatidylinositol specific phospholipase D1)
